TCF21
Homo sapiens, Harmonizome dataset CM4AI KOLF21J CRISPRi Gene Perturbation Atlas

transcription factor 21. TCF21 encodes a transcription factor of the basic helix-loop-helix family. The TCF21 product is mesoderm specific, and expressed in embryonic epicardium, mesenchyme-derived tissues of lung, gut, gonad, and both mesenchymal and glomerular epithelial cells in the kidney. Two transcript variants encoding the same protein have been found for this gene. [provided by RefSeq, Jul 2008] (NCBI Entrez Gene Database, 6943)

Set type: gene perturbation
Association: gene-gene perturbation associations by differential expression of gene A following perturbation of gene B
Measurement: gene expression by RNA-seq

Increased expression (213):
ITGAM, TTC36, DDX4, TMPRSS4, F2, ASIC4, GATA4, C9orf50, HK3, TRPM1, GH2, VPREB3, NUPR1, BHLHA9, GALR3, SIGLECL1, GOLGA8H, LVRN, TMEM150B, CD6, SCGN, PCDHGB2, GJB4, IGFL2, TXNDC2,
CES5A, TMEM191B, DNASE1L2, GNLY, PNMA5, PRSS21, TRIM10, MAGEA3, HES5, NUGGC, OR5A2, OR5A1, SPDEF, ST8SIA4, KCNU1, TPPP, AIRE, GREM1, BMP5, TAS2R13, OCM2, TDRD9, CD68, NOTUM, ANKRD34C,
UNC45B, SPRR1B, TBC1D3I, SPEM1, TCERG1L, FRG2C, TAF9B, MYPN, GPR37L1, PRDM7, MS4A5, MYH6, AVPR1A, SPAAR, CIBAR2, PEAK3, RTL5, TBXT, CCDC198, DEPP1, HBG1, PCDHGC5, GPR83, ZAR1L, PDILT,
HABP2, CFHR5, SIX2, SLC6A18, YIPF7, LRRD1, DNAJC5B, TNFRSF14, SLC22A25, MTMR11, C7orf57, NR0B1, PIWIL3, GZMM, TLR4, COXFA4L2, ULBP1, SLC5A7, DMRTA2, JSRP1, GET4, CTAGE9, DEFB107B, PLA2G2C, ARHGAP40,
LCT, RGS11, SHOX2, CNR2, FCN3, ZMYND15, ANKRD62, CLEC18B, NTSR2, GPR149, DCT, PPP1R14D, IL1A, COMP, VWA7, DLX5, VWA3B, PRSS37, DRD2, C22orf42, IRGM, PSKH2, CBX8, HKDC1, DEFB4A,
CALHM3, ALOX15B, SERPINB7, PSMA8, GJC2, GOLGA8R, KRTAP8-1, LYZL1, IFNE, ZPLD1, SERPINC1, NKPD1, RNF224, LY6G6C, KIF19, GCNT3, FAM25C, C22orf31, EPO, NLRP3, AMER2, ACKR1, NR2E3, MRPS33, XKR3,
C2orf72, NAGPA, GABRG3, INCA1, TMOD4, NCF2, DPF3, ANGPT4, LRRIQ3, HCK, MST1, CEBPA, SLC35E1, POLE, GSDME, CYB5D1, PRDX4, KCNK17, CALD1, ATCAY, GLA, WDR44, LTO1, VPS13B, ASB7,
ZNF664-RFLNA, TTBK1, FADS1, SPEG, PGM3, UMPS, VAV1, SMPD4, CD177, NALCN, RECQL4, DENND5B, RAB3GAP1, FREM2, NT5C1B, RTBDN, TPH1, BDH2, PTGFRN, VGLL3, A1CF, CCKBR, C10orf67, OSCP1, SPATA6L,
ELOVL1, PTN, PHTF2, ZNF280B, NFE2L2, DDX3X, CRTC1, ARHGAP8, TMEM151B, SAMD12, SLC30A1, FNDC4, CC2D2A

Decreased expression (106):
CSDC2 NHLRC1 TMIE EQTN MROH5 LURAP1L ZNF703 SLA2 PCDHGB1 IL5RA PDZD9 EBI3 CHTF8 APOL6 CD86 NELL1 ADAM20 CLEC2A CHI3L2 CCR8 DUSP8 KLF1 ERVV-2 PLA2G2A SPHKAP
DMRT1 PRRT1B ADRA2A PPP1CC SLC22A8 EEF1G MAOB DNAI3 TM7SF2 PCDHB16 TMEM144 MMRN2 ECEL1 HTRA3 ZBBX PACRG DDX46 TAPT1 SLC52A2 MOGS FCSK NELFA SMCO4 DRC4 SRBD1
LCA5L RUVBL1 COPRS GYPE TUBA1B TBCC CIRBP STIL AKR1A1 RAB40A GLDN HCST MMP19 TCEANC CHRNB4 CLSTN2 ZNF253 PATL2 APH1A SHISA9 TRAF3 NUBP1 CCDC157 VPS29 NKAP
DBT TSC2 CASQ1 OTUB2 MOCOS C1orf50 ARID4A MARK3 ZNF469 ZNF572 PUM2 EMC2 C1QTNF6 SMARCB1 LSM8 RETREG3 NUDT19 TM9SF2 AAGAB FZD2 SLC4A5 ENOX1 EXOC6B FBXO41 TUFM
GOLT1B XNDC1N ZNF414 DNTTIP1 ARK2C SELENOK
